Trim33 Binds Silences Retroviruses GSE68617 1
Mus musculus, Enrichr library RNAseq Automatic GEO Signatures Mouse

Study: GSE68617
Set type: genes differentially expressed between conditions of a GEO RNA-seq study

Up-regulated or higher (250):
Zfp786, Sult1e1, Timp2, Fbxw5, Zfp708, Dtx1, Cd36, 1700020A23Rik, Aldh1a1, Abat, Serping1, Cyp17a1, Spry1, Zfyve1, Ephx1, Lynx1, Tmem164, Ubash3a, Prm2, Atp5me, Kif26a, Spon1, Rpl31, Cd209c, Tcn2,
Arsa, Pramel3b, Ehmt2, Mpc1l, Gpt2, Rpl18, Rpl27-ps3, Rps10, Vars1, Rarres1, Tbc1d9b, Fgl2, Gm26965, Nkx2-6, Tmem59, Pld3, Lgi4, Lrrfip2, Nrbf2, Rnf130, Apoe, Agt, Chrdl1, Ndufaf3, Klk1b21,
Fam229a, Ggn, Eno1, Gstm2, Gm20521, Lcn2, Rps4x, Gm10188, Ptpn11, Hsd17b12, Lyz2, Twsg1, Irf2, Prrt1, Tecpr1, Cdk5, Aqp2, Gm10259, Gapdhs, Plekho1, Egln1, Mt1, H2-D1, Ftl1, Abcc3,
Nmnat3, Rpl11, Ppp1r2-ps6, Nphs1, Cdc42ep5, Cd151, Dhrs7, Fabp3, Tgm2, Serpinb9h, Tmbim6, Gm14590, Scd2, Chpf2, Col8a2, E030030I06Rik, Gm8356, Txnip, Kit, Gnb2, Zfp956, Slc7a8, Spmip6, Reep5, Tmc6,
H2-K1, Akt1, Rpl13a, Bag3, Rnh1, Pgm2, Igfbp7, Ptprn2, H2ac19, Gm4332, Mien1, Bhmt, Hsd17b3, Rplp2, Cenpb, Cacnb3, Grn, Gemin4, Gm9790, Ppp1r9b, Cyp21a1, Pgbd5, Ctsd, Rps2-ps10, BB014433,
Zfp574, Rassf8, Pfdn4, Abi1, Sparc, Actrt2, Tymp, Gsta3, Kcnk1, Znrf4, Rpl10-ps3, Resf1, Rcc2, Insl3, Rpl36, Rpl15, Dda1, Pebp1, Hsd3b6, Fetub, Spem2, Rpl36a-ps2, Ubb, Dcn, Fads2,
Rpl34, Prm1, Selenop, Aprt, Sh2d7, Psma7, Cox8a, Egln2, Pank1, Grhpr, Tpt1, Acsbg1, Rps7, Btbd35f8, Spire2, Ly6e, Gm11978, Actl7b, Rps5, Ctsa, Apoc1, Tmem115, Nubp2, Rpl14, Hbb-bs,
Gm13394, Ly6d, Gm11847, Ddr1, Speer4c2, Rnaset2b, Gm10241, Hmbs, Gpx1, Susd3, Gm13988, Gm14595, Arhgef17, Tnp1, Mier2, Morn3, Abca3, Glb1l2, Fau, 5031439G07Rik, Hba-a1, 1500009L16Rik, Azin2, Gm10052, Tcf3,
Nova1, Tmed4, GM20425, Wdr18, Rps15, Col2a1, Rpl41, Gsn, Acta2, Amdhd2, Taf9, Ctsb, Serpina3n, Mrpl53, Tmem35a, Daglb, Ptgds, Uba52rt, Sptssa, Gm28438, 1700010B08Rik, Igsf8, Pam16, Pofut2, Gal3st4,
Tmem176b, mt-Atp6, Dhrsx, Trabd, Aldoa, Gm10039, Pgrmc1, Samt1d, Thap11, Rpl18a, Gstm1, Serpina3c, Acacb, Klk1b27, Elmo1, Atosb, Klk1b24, Gm21310, Aldh2, Gm6055, Dscaml1, Tnp2, Cdh2, Rplp0, Cyp11a1

Down-regulated or lower (250):
Adcy10, Gm1527, Bcl2l15, Heatr1, Pramel3c, Nup88, Ccdc150, Gm15452, Snap23, AC182748.3, Ppp1r42, Gm14253, Pramel3d, Gm21129, Gm14388, Zmym6, Alms1, Abca15, Strbp, Ift74, Spag17, Pign, RP23-389K5.5, Gm19963, Ccdc39,
Fam227a, N4bp2, Tmed5, Eif5b, Tasor2, Pals2, Nae1, Shcbp1, Hspa4l, Gm20852, Anapc10, Acad9, Zfp820, Ints6, Gm3453, Gm30638, Zscan12, Myzap, Gm14681, 4921539E11Rik, R3hdm1, Gm28042, Glod4, Luc7l2, Wac,
Krcc1, Mid1, Myt1, Rsph10b, Cnbd1, Mcmdc2, Hnrnph1, Cpap, Hnrnpa1, Sycp1, Ifit1bl2, Tdrd1, Gm45038, Smc1b, Pdilt, Gm42669, Eif2b5, Ppp1r12b, 4921528I07Rik, Abca14, Gm2026, Postn, Bbs7, Zfp488, 9930111J21Rik2,
Rb1cc1, Paip2b, Fbxl13, Nrdc, Lrrc37a, Usp9y, Camsap2, Xpr1, mt-Nd3, Cftr, Dync2i1, Akap12, Nasp, Pkib, Rbbp6, Abce1, 4932416K20Rik, Gm13034, Cul3, Cep290, Zfc3h1, Hnrnpu, 4930563M21Rik, Caap1, Hook1,
Pou2f2, Gm21900, Ubn2, Ica1l, Gm7980, Chd2, Smarca5-ps, Zan, Vwf, Traf5, Caps2, Capstert, Slc35a3, Gm28661, Tmc2, Adam34, Rb1, Nfasc, Cfap210, Lrrc9, Gm17132, Bicd1, Mphosph8, Malt1, Tsga13,
Rmp64, Upf2, Speer4d, Sclt1, Rest, Gm42785, Eml5, Usp29, Ralgapa1, GM21897, Pcdhb14, Rbm25, Gm10157, Ankrd45, Meioc, Fgd4, Gm3115, Gm5114, Cep170, Ylpm1, Lrriq1, Chd5, Ces2b, Hexd, Gm13547,
Speer4f2, Prox1, Efcab9, Pam16l, Ccdc38, Psg16, Fsd1l, Acin1, 4930432E11Rik, Dcaf1, Cfap44, Gm44578, Gm42927, Cstdc2, Supt16, Dnah10, Zfp939, Cfap45, Abca16, Naa15, Ccar1, Gm42857, Ivns1abp, Zfp318, Rps27a-ps3,
Ccdc88a, 4921509C19Rik, Gm13135, Slc29a3, Foxp2, Gm7945, Rps13-ps4, Rnf17, Gm37515, Lrtm3, Gm8138, Skic3, Acsm2, Hydin, Speer4e1, Tasor, Ccdc180, Tcof1, Cpa6, Uba6, Hnrnpa2b1, Ccdc146, Enox2, Cebpz, Scgb2b22-ps,
GM21750, Gm13233, Trpc1, Semp2l1, Btbd10, Carnmt1, Gm43540, Slxl1, Gm17131, Casp8ap2, Gm15429, Hsd3b4, Cenpe, Ly6a, Poc1b, Gm28043, RP23-422L16.28, Prpf40a, Gm3973, Drc3, Fmn1, Son, Senp7, Tmem72, Iqch,
Kif3a, Tex24, Potefam3b, Dnah1, Gm3962, Ccdc18, Gm3755, AU022252, Yme1l1, Thoc1, Trim33, Cylc2, Cep126, 4932414N04Rik, Gm10297, Stard9, Sycp2, Alkbh5, Zc3h11d, Dhx9, BC030336, Dnah3, Dnajc2, Smg7, Atg2b
